Organism: Homo sapiens
Source: Harmonizome dataset DeepCoverMOA Drug Mechanisms of Action
Set type: drug perturbation
Association: gene-small molecule associations by differential expression of gene following small molecule perturbation
Measurement: protein expression by mass spectrometry

High expression (98):
TNFRSF10D ZSCAN29 SPDL1 CENPE MRAS CENPF ZC3HAV1 PTP4A2 FBXL2 SLC4A2 TGFBR3 JUN CPA4 IGFBP5 TMEM40 UNC13D ZNF226 CNTROB ARHGAP23 ARL4A ZNF92 TAPT1 ARID5B GATD1 CRYBG2
PRDM16 ANAPC11 PTP4A1 KLHL17 ADGRV1 IFFO1 ITGA7 KRAS BDNF RELT CCN1 PKNOX1 CGRRF1 MISP HECW1 RHOB ZNF696 MOSPD1 TJP1 MOB3A CDKN1A CYBA WWC3 RFX2 ERGIC2
SP100 ZDHHC3 FAM171A1 CYTH1 ZNF185 BAHD1 LYST B3GNT3 RETREG1 NDUFB8 ZG16B COQ4 ZC3HAV1L PHLDA3 L1CAM CERS4 DAPK2 GALNT5 TEAD2 CYTH3 PAH ZBTB7A SBSN ZMAT3 NDUFA6
ATP6V0A1 ZNF587B SEMA7A PPFIBP1 TRIB1 GMCL2 ZCCHC14 PIEZO2 PIN1 ELF3 ZFP62 CIRSR GVINP1 CERK WSB1 IQCE TP53 EHD2 SLC9D1 BMP1 S100A10 ANKRD52 AHCYL2

Low expression (99):
PLA2G12A, POF1B, PIP, RUSC2, PALM, FAM219A, RHOBTB3, TTLL4, ALDH3B1, DDIT4, CRIP1, RAB28, ZDHHC2, BORCS5, AZGP1, HHEX, GATA2, METTL26, SLC16A6, CCDC90B, KDELR1, ZNF526, AMOT, TTC9C, NRP1,
RPL26, SLC41A1, INTU, FOSB, RHOF, ADCY10, HERPUD1, TET1, YKT6, CMC1, CRCP, AFAP1L1, TTC8, UBAP1, NPRL3, EPOP, PRR14L, CDON, DENND4B, TMEM64, C6orf141, KBTBD11, RHOQ, PALB2, DZIP3,
AFG1L, TRAF5, SLC49A4, TNFRSF12A, DHX32, CNOT8, HBA1, ADGRE2, ZNF771, ACTN2, DNAH1, ULK3, VGF, PALM3, HERC3, SPICE1, M1AP, TEDC1, PRMT2IP, GUCD1, PHKG2, TMEM231, RADX, SLC7A11, ZBED6,
JAG1, ZNF239, PLEKHH3, TTLL5, CCN3, CCDC138, FZD7, BTBD3, INPP5E, ACY1, SMIM12, C2CD4C, BRCA2, CENPI, DCLRE1A, UXT, RHOD, ZNF749, MSH5, BCDIN3D, DPY30, SPATA33, SYNE4, PDP2

Set: FTI-277
Link: https://pubchem.ncbi.nlm.nih.gov/compound/3005532
